Organism: Homo sapiens
Source: Harmonizome dataset NIBR DRUG-seq U2OS MoA Box Gene Expression Profiles
Set type: drug perturbation
Association: gene-drug perturbation associations by differential expression of gene following drug perturbation
Measurement: gene expression by RNA-seq

Increased expression (23):
- RPS14 (ribosomal protein S14)
- RPS15 (ribosomal protein S15)
- RPL37A (ribosomal protein L37a)
- LGALS1 (galectin 1)
- RPL18 (ribosomal protein L18)
- APRT (adenine phosphoribosyltransferase)
- PCOLCE (procollagen C-endopeptidase enhancer)
- NF2 (NF2, moesin-ezrin-radixin like (MERLIN) tumor suppressor)
- ELOB (elongin B)
- TIMP1 (TIMP metallopeptidase inhibitor 1)
- BLVRB (biliverdin reductase B)
- RPLP2 (ribosomal protein lateral stalk subunit P2)
- NT5C (5', 3'-nucleotidase, cytosolic)
- TRAP1 (TNF receptor associated protein 1)
- PFN1 (profilin 1)
- ROMO1 (reactive oxygen species modulator 1)
- SHISA5 (shisa family member 5)
- TUBGCP3 (tubulin gamma complex component 3)
- FTL (ferritin light chain)
- NDUFA9 (NADH:ubiquinone oxidoreductase subunit A9)
- GSTP1 (glutathione S-transferase pi 1)
- RPL28 (ribosomal protein L28)
- TMEM9 (transmembrane protein 9)

Decreased expression (28):
B2M DCAF12 SEPTIN2 NFKBIA PPP1CC VTA1 RPS4X VDAC1 SEPTIN6 CLDND1 ANXA5 RTRAF SAV1 PCLAF CTNNA1 MAT2A ITPRIPL2 VDAC2 CNBP BOD1 IDI1 IREB2 HNRNPAB RBPJ DTD1
RNASE7 CNDP2 DHX40

Gene list: AC-85-MR73_1uM
Dose=1uM, Xylometazoline, alpha2C-Adrenoceptor Agonists;alpha2B-Adrenoceptor Agonists;alpha2A(2D)-Adrenoceptor Agonists targeting ADRA1B, ADRA2A, ADRA2B, ADRA2C (Novartis, 5709)
Link: https://pubchem.ncbi.nlm.nih.gov/compound/5709
